Screen: Increased/decreased drug resistance in HAP-1, CB-5083 300 nM
Species: Homo sapiens
Database: BioGRID ORCS
Description: The authors screened for human ubiquitin pathway genes, including 629 E3 ubiquitin ligases and 56 deubiquitinating enzymes (DUBs), whose knockout led to increased resistance to the specified drug (positive log2fc) or increased sensitivity to the drug (negative log2fc).|Biological process: Protein folding/Proteostasis
Cells: HAP-1 (Chronic Myelogenous Leukemia Cell Line)
Setup: Drug Exposure, 8 Days, CB-5083 300 nM
Phenotype: response to chemicals
Library: CRISPRn (Hundley, 2021) (CRISPRn, knockout, Cas9)
Format: Pool, positive and negative selection
Genes scored: 697
Analysis: Log2 Fold Change (L2FC)
Hit criterion: Score.1 (Log2FC) <= -0.3 AND Score.2 (p-Value) <= 0.01 OR Score.1 (Log2FC) >= 0.3 AND Score.2 (p-Value) <= 0.01
Study: Hundley FV (2021), PMID 33539788

Hits (5):
- UBE4B (ubiquitination factor E4B): Log2FC -0.471
- FBXW11 (F-box and WD repeat domain containing 11): Log2FC -0.317
- FBXW7 (F-box and WD repeat domain containing 7): Log2FC -0.311
- CBLL1 (Cbl proto-oncogene like 1): Log2FC 0.312
- VHL (von Hippel-Lindau tumor suppressor): Log2FC 0.374
